Silenced gene: GPRASP2
Species: Homo sapiens
Database: CM4AI KOLF21J CRISPRi Gene Perturbation Atlas, Harmonizome

Up-regulated genes (256):
ABCD2, ABTB1, ACE, ACTR3C, ADAD1, ADAM8, ADCK5, ADGRF3, AFTPH, AGER, AKR1E2, ALDH1A3, ALX3, AP3S2, APLP1, APOBEC3B, ARHGAP15, ARIH1, ARMC5, ART1, ASB18, BAHCC1, BBLN, BBOX1, BEST2,
BMX, BORCS6, BRIP1, BTBD19, C10orf90, C17orf107, C1orf146, C1orf216, C1orf53, C1orf74, C1QTNF12, C1QTNF9B, C9orf153, CACYBP, CD164L2, CD48, CER1, CFAP184, CFAP53, CHRND, CHST13, CMPK2, CNTN3, COL28A1, COL7A1,
COPB1, CPLX3, CSNK1G2, CSRNP3, CST6, CTHRC1, CXCL1, CXCR5, DACT3, DCDC2, DDX47, DSCAM, ECT2L, EEF1A2, EFEMP2, EFHB, EFNB1, EGFLAM, EIF4E, ELMO2, ENOX1, ENTPD3, EPS15, ERICH5, EXOSC8,
FA2H, FAM167B, FBXO33, FBXO8, FGF22, FKBP1C, FMO4, FOXL2, FOXL2NB, FRG2C, FSHR, GABRA4, GABRR3, GAGE10, GARIN2, GEM, GJA4, GJA9, GLIPR1L1, GMPR2, GOLGA2, GPR39, GPR68, GPRC5A, GRB10,
GRID1, GRIN1, GSTM2, GTF2IRD2, GUCY2F, H2AC14, H2BC26, H2BC7, H4C2, HLA-DRA, HRH3, HTR4, IFI16, IGFL4, IL23A, IMMP2L, INPP1, IRX1, KCNAB1, KCNJ11, KCNN1, KHDC3L, KRTDAP, KYNU, LASP1,
LATS2, LEKR1, LIMS2, LOC114841035, LOC730098, LRP2, LRRC32, LYST, MAP3K6, MAP6D1, MC1R, MCOLN1, MKRN2OS, MMP20, MORN5, MRPL39, MS4A6E, MUC20, MYEOV, MYH7B, MYL11, MYO15B, NBPF20, NFE2L1, NPHP1,
NPIPA6, NPSR1, NUCB1, OLFML1, OR2AG1, OR9Q1, ORMDL1, OSTN, PANK4, PAQR8, PCDH9, PCDHAC2, PEX12, PF4, PGM1, PIK3C2G, PIWIL4, PKD1L2, PLEKHB2, PNMA8B, POSTN, PRDM8, PRH2, PRKACA, PRRT1,
PTCH2, PTPN22, QRSL1, QTGAL, RASSF9, RBP4, REC8, RETSAT, RGL4, RGPD6, RICTOR, RPL36, S100A14, S1PR1, SCN4B, SEMA7A, SFRP4, SLC15A5, SLC16A8, SLC22A4, SLC25A45, SLC45A1, SLC4A3, SLFN13, SMC1B,
SMIM41, SNAP91, SNX22, SOS1, SP5, SPDYE21, SPDYE2B, SSUH2, STAR, STPG4, STX11, STX19, SUPT4H1, SWSAP1, TAS2R31, TBXA2R, TCAF2, TEKT3, TEX26, THEM6, TICAM2, TIMM44, TMC8, TMEM191C, TMEM204,
TMEM278, TNNC1, TOP3B, TPM1, TRIM68, TRPA1, TRPC3, TSPOAP1, TTC19, TUFT1, TULP3, TXNDC5, UBXN4, UGT2B7, UHRF2, VAMP1, VILL, VWA5B1, WDR25, WDR59, YJEFN3, ZBTB14, ZFP2, ZHX1, ZNF25,
ZNF254, ZNF358, ZNF687, ZNF70, ZNF841, ZNF843
